# RCOR1 (DataSet_02_204)

Organism: Homo sapiens
Source: KnockTF
Method: differential expression after knockdown or knockout of a transcription factor or cofactor; direction is not given

Most changed genes, in the source's order (500):
EPHA4 MAGED4 ANKRD18A CHRDL2 ZIC1 ATP2C2 CPN1 INPP4B SEMA3C WEE2 HSD3B2 SIDT1 CIMAP2 OVCH2 CALY ALKAL2 COL17A1 ARHGEF37 MRO C10orf90 PSORS1C1 CREB3L3 GOLGA8IP GABRR2 HNF1A
ZBTB32 CALB2 UNC80 CRHR1 HR BHLHE41 CYP27A1 TREML4 ZSCAN10 TNNC2 LCK TRIM9 CPNE6 MEFV ACTG2 HGD CSF2 SCN5A SCARNA16 ARHGEF38 PPY TAGLN3 LCN12 SLC17A9 ARHGEF4
F2 SPP1 TIE1 IGFBP3 MEG8 CHGB COL22A1 TTC9B NCKAP5 LINC02393 CLEC7A C2CD4C LILRB4 ACTC1 LTC4S FBLN1 NACA2 PCSK1N IL7R LRRN1 VSTM2L EPHA2 PTPRK CFAP96 AS3MT
TNIP3 APOC4 CCL25 FAM110C SACK1E IL12RB1 IGSF22 STON1-GTF2A1L TMIGD2 LINC02908 LIMCH1 RAMP1 TFF3 ZNF135 PRSS33 HCRTR1 DCDC2 FAT3 NHERF4 C5orf47 ANKRD35 EPS8 VSIG2 DAAM2 WWC1
ACSM5 FCGR3A SCRT1 HAL CAMK2N2 RFPL1 TRIM6-TRIM34 LRRC49 AKR1B10 PLEKHA6 CALHM6 CRISPLD1 CELA1 CLCA1 TULP1 TMEM121 TMEM105 ARMCX4 ACMSD IZUMO2 SPMIP5 SUSD5 CCL13 KLRG2 LIPJ
TMEM63C XCL1 SYN2 IGFL4 MCHR1 KRT13 SFTPB HMOX1 CDYL2 CDH8 CD79A DQX1 TFAP2B TG IGSF9B MAP1LC3A TYRP1 FGF23 KIF25 AUTS2 SNX7 NLRP7 MYO7B DOK7 ALOX12B
ELOA2 OR6V1 TBC1D29P PPARGC1A VWF CCNJL MARVELD3 CGN CDH22 PROK2 CTRB2 PRDM6 FASLG OVOL2 PARP8 ZNF503 C8orf74 ABCC6P1 NACA4P PLVAP PIGR VMO1 MUC5B HCP5 ACTL6B
SCTR SVOPL DGKG NBEA ULK2 MAP2 FUT5 PRDM16 FGA GLTPD2 VIP SIGLEC15 GPR84 SCN4B CGB7 CDHR3 HLF TGFB2 TMEM207 ATP1A4 POU5F1P3 LMO3 KCNK2 OLFM1 ZNF365
TNFRSF10D ODAPH CHST13 NEUROG1 OVCH1 DISP3 PSG3 FGR FNDC8 RAB9B COX7A1 HAP1 CFAP65 CLDN18 PTPN3 GJA1 BICDL2 GAS1 NOX5 BEST3 CDA JAK3 SPATA12 LMCD1 NPHP1
CLDN5 ODAD3 LGALS14 ATP13A4 SNORA71B TMEM184A CALCR PYY ANO1 PRAM1 ETNK2 CHRNG SSTR3 TMEM171 PITX2 PSG4 LAMA4 ANKRD53 FOLR2 ACOT12 CRISP2 UGT1A6 CFAP276 IL1RN KLHL10
TNFRSF4 ATP8B5P DISP2 CRYBA2 SLC13A5 LRRC17 SPATA21 CYP3A43 CDH17 PLS3 ANXA13 LILRB5 TGFBI NXPH1 C4BPB ARHGAP40 PLEKHG3 UNC45B IL17RD DUSP2 KLK6 PTCRA TRIM60 ZNF114 TMPRSS2
TPSB2 FAM153CP AKR1B15 LOC283038 PCDHGC3 HLA-L ANXA8 TIMP2 F7 TPO ZMYND15 DPYSL4 SLAMF8 CAPN13 NPR1 HS6ST2 ABCG4 PROP1 CYP8B1 LY6G6C CHST5 CFAP73 FAM9C FAM180B CRISPLD2
AIM2 COX6B2 SULF2 EPB41L4A ZNF483 EBF1 FANK1 SEBOX IDO2 COLQ LOC440700 RANBP3L HEATR4 TPSD1 LIM2 PLN GAGE10 UGT2B7 EN2 AGBL4 FGFR1 SAXO5 GZMB MFNG NR1H4
FUT6 LIPA KLHL33 JAML ROBO1 SPMIP6 TMEM200B DCN FAM9A SLC9A9 SCG5 COL9A1 CD4 CHI3L2 LRRN2 RGS7 APOA2 CLCN4 TEKT2 HUNK LIF ACP3 CYP17A1 CXCR4 TNFRSF18
GLT8D2 DND1 NECTIN1 COX8C TMCO2 ADARB2 BOLA1 PPP2R2C CRYBB1 IL1R2 DISC1 CPB2 TWIST1 RNASE4 CDRT15 VCAN NAV3 MGLL MPP4 RAPGEF4 SLC5A1 EPHX3 GLI3 SLC1A1 ACSS3
GSG1 CRYGN CYP2J2 PPP1R1A NUP210L SH3RF2 CACNA2D3 CABP1 COLEC12 PLSCR2 SLC6A20 LGI3 ZBED2 MSC FCER1A SHISA2 UTS2R PRSS55 CCT8L2 GPX6 ARHGEF15 EMX2OS LOC339568 PNMA2 LOC442497
RNASE11 LHX1 NR2E3 ATP1A2 LY75 MSH4 PHACTR3 HOXA3 A1CF TGFA ABCA1 SP7 SRL WDR86 SLC38A3 CYP2A7 LOC93432 MPO SPMAP2 GHR SV2C CRB3 OR4F21 ZDHHC22 LRIT2
FOXD4L5 RAD51AP2 ANO2 CPM DLGAP2 ALDH8A1 CIITA LCN15 RAG2 FRAS1 LINC01816 GCNT1 TDRD6 H2AC21 BDH1 NEBL HBB SPDEF SLC9A4 GALNTL5 HCST SYT11 FBN3 CAGE1 LOC574538
CADPS2 KLHDC8A TSPAN7 SNORA74A ARMH1 MYCT1 TIPE3 ADCYAP1 KLK4 ASPDH PCNX2 MAGED4B MTTP CDKL5 GLB1L3 RBP1 SLC39A2 IL34 MYH2 HAS1 CCL26 ZNF750 SLC49A3 HTR3E LOC400794
CXCL1 GTF2A1L CAMK2B ATP8B1 CHRNB4 LXN CACNA1C KCNV2 KLRC3 PVT1 ALOXE3 RAP1GAP2 MT1G CSF3 HRH2 PDE6C NLGN4X RBM46 CRTAC1 RASAL3 SLC38A4 GARIN2 TDRD12 FAM169A CNDP1
